Silenced gene: KIF3B
Species: Homo sapiens
Database: CM4AI KOLF21J CRISPRi Gene Perturbation Atlas, Harmonizome

Up-regulated genes (205):
RNF227, LAMTOR1, SQLE, SH3PXD2A, TMED6, RAB8A, TNS2, TRAF3IP3, ALOXE3, KCNG1, GPRC5D, DES, MTMR2, ULBP1, RS1, ETV2, ODAD1, TLE4, SLC36A3, TBPL2, LOC122526780, GCGR, RHOXF2, BMP3, ST18,
NLRP5, LOC124901449, ERFE, RGS4, PRM1, BLOC1S5, GFY, PRRT1B, CRYBA1, PLA2G2C, MAPK12, RASL11A, RIC1, KIAA1549, PANK1, CASQ2, TMEM132E, DIRAS2, MCHR2, SH3TC2, GALP, FAM180A, BOD1L2, FKRP, CPB1,
SLC35D3, PIK3R6, CFAP97D2, CCDC25, CYP1B1, CYBC1, KCNC3, NRAP, PATL2, NCDN, GALNT15, ITGA11, GOLGA7B, DLL4, FNDC11, SPATA46, PRRX1, LMNTD1, FREM1, SERPIND1, SLC2A4, CRTAM, CAMK2A, SUPT20HL1, DNAAF6,
ALPG, CXCL2, POC1A, TCF4, MMP13, TBX3, NPPA, WNT8B, CLEC5A, MS4A4E, MNX1, MATCAP2, PARVG, LCN15, BCAS1, ZNF534, MUC22, DEFB4A, GLS2, DUXB, TACR2, SLC16A6, ZER1, EPO, RSPH10B2,
FAM240A, KRTAP5-9, C10orf90, EVI2A, SERPINA11, UGT1A8, OR51M1, HAPLN1, GFI1B, NRP2, CLVS2, MUC5AC, OR10A6, OR2T8, ANKRD20A1, RORC, TAS2R60, TAAR1, SOX7, HLA-DQB2, C11orf16, CER1, PCDHGB1, HCRTR1, MAGEB17,
IHO1, STX11, GUCY2F, ABHD15, AADACL4, CFAP97D1, ASCL5, GPR26, CLRN1, SLC25A31, FCAR, PIERCE2, LTB4R2, PLCD1, STAMBPL1, DCLK3, RIMBP3C, P2RX3, SLC2A2, PVALB, GOLGA6A, VAX2, ASGR2, MAN2A1, BHLHE40,
SHBG, AJUBA, ASB9, SVEP1, CKAP5, BOLL, MAPK4, BCL2L11, IRX4, PLAAT4, HTR1E, UFSP1, BEND7, BDKRB1, C15orf61, SERPINB2, YJU2B, KBTBD7, ZC3H12D, FCER2, ADRA1B, TAF7L, RRAGC, CD248, AMER2,
GSTM5, AKNAD1, S100A5, RASAL3, DUSP29, FNIP2, HNRNPLL, MROH2A, TEKT5, DIXDC1, PDZK1IP1, PIAS3, KRT3, CYP2W1, LRRC32, TRADD, DNASE1, RNASE9, CD1C, SYTL2, TSPAN32, NPAS4, PCDHGA3, XKR3, USP26,
JAML, ACSL3, C3orf80, STAT5A, TRIM7
